Cell-essential genes in AGS
Homo sapiens, BioGRID ORCS

To identify gene hits at an FDR < 0.05, ORCS estimated FDRs for the CERES Avana dataset using customized gold-standard positive and negative sets of genes. The custom positive set included genes essential in at least 90% of cell lines in both the CERES Avana dataset (PMID:29083409) and the 10 lines included in Bertomeu et al. (PMID:29038160). The custom negative set included genes essential in zero cell lines from one of the two datasets and in <=10% of the other dataset.

Cells: AGS (Gastric Adenocarcinoma Cell Line)
Setup: Timecourse, 21 Days
Phenotype: cell proliferation
Library: Avana (CRISPRn, knockout, Cas9)
Format: Pool, negative selection
Genes scored: 17670
Analysis: CERES
Hit criterion: Score.2 (FDR) < 0.05
Study: Meyers RM (2017), PMID 29083409

Hits (1998):
RAN TBC1D3C POLR2L UTP4 SF3A1 CDC123 AIRIM INTS11 KIF11 GINS2 PSMB3 RUVBL1 SPC24 EEF2 MAK16 RPL23 DBR1 CCT4 RPL37 RPL27 TRMT112 PPWD1 VCP PRPF19 POLR1C
FAU CDC45 SNRPA1 RNPC3 SNRNP200 FARSB HAUS1 DPAGT1 PCBP2 YRDC SS18L2 TXNL4A CIAO3 SNRPD1 BUB3 WEE1 DYNLRB1 POLR2J ESPL1 HNRNPK RRM2 SARS1 SNRPF POLR3H RPL12
RPL9 ATP6V1B2 PFDN2 AARS1 CDC16 CDK1 LUC7L3 DTYMK NIP7 RPS11 CHAF1B SNRPB XRCC6 PSMD14 DONSON ANKLE2 CWC22 RCC1 NCBP2 RNGTT YARS1 PSMA6 COPG1 PSMA1 TCP1
NEDD8 NCAPG PSMA2 POLR2I PAFAH1B1 PSMD7 RPAIN AURKB CDC27 CRCP TOP2A BCL2L1 PSMA5 MASTL EIF2S1 UTP15 WDR82 CCT3 SBDS VPS25 POLR3A PRPF8 PSMB5 POP5 LSM2
NEDD1 PRELID1 PLK1 SMU1 RRM1 ZMAT2 RPL4 GINS1 EIF3B DUT SUPT6H RPP21 CDC20 MED30 RPS3 PCNA SF1 SRSF7 CDCA8 PHF5A RPL3 RPS6 XAB2 PSMA3 POLR2E
PUF60 TBC1D3H ORC6 BUD31 ATP1A1 COPB1 WDR5 DHX8 TIMM10 NARS1 WDR74 PDCD2 DTL ZPR1 PELP1 RACK1 ALG2 SF3B3 RPL8 RPS25 SF3A2 CDC5L RPL24 DDX56 DDX55
PSMB4 TANGO6 EIF3A LRR1 TBCB HNRNPH1 IARS1 PSMA4 INTS9 TARS1 YARS2 PSMB6 POLR3K TXN ARMC7 SNAPC5 TAMM41 CARS1 YJU2 ACTR1A DHX37 SUPV3L1 RPLP2 RUVBL2 RPE
CLNS1A SRBD1 POLD3 PPP1R8 RPS29 ADSL SF3B5 ATP6V1G1 PRPF31 RPS15A COPS6 SPOUT1 RAD21 NOL10 RPL7 PMPCB ELP5 ATP2A2 DNAJC17 KPNB1 MCM2 RPL10A ZBTB11 NDC80 SNRPE
WDR43 PSMA7 TUT1 CPSF4 COPB2 RRP12 DHX33 POLE NMD3 POLR2C SRP14 DDB1 TAF7 INTS3 NELFB ATP6V1F CFAP298 RFC3 DDX49 CPSF1 WDR77 HAUS5 RPS14 RPL26 PSMB2
POLE2 PDRG1 RPA3 SNAPC1 SNRNP25 PSMG4 POLR1F RPS13 CHMP2A MTREX POLR3B SDE2 CHMP6 KANSL3 MED11 RAD9A LSM8 CDK7 DDX41 HEATR1 SF3B4 SEC13 SOD1 WDR18 PWP2
URB1 CLTC RPA1 ATP6V0C POLR2B NFS1 H2BC11 RPL11 BIRC5 ANAPC11 RPL18 NHLRC2 OSGEP TUBGCP2 ALDOA MMS22L SNRPD2 RPS20 HDAC3 PRPF4 SFPQ SPC25 RPL32 TRIAP1 EXOSC6
WDR75 BUD23 RABGGTA DHDDS RNPS1 RACGAP1 EIF2B3 NUDT21 UBTF CDC23 CDC42 PSMD3 SMARCB1 TSR1 THOC7 DHPS MCM7 BRIX1 PRIM1 MRPL33 GPN2 POLR2D SMG1 TRNT1 UBE2M
EIF3CL PIK3C3 NUP93 WDR12 NUP133 GPN3 MIS18A WBP11 ATP6V1A NUP85 MTBP RAD51D TONSL RPLP0 ETF1 HINFP KRR1 DNAJC9 CDAN1 USP5 NACA MYC ECD RPS19 MRPL21
RNMT CHERP CIAO1 RPL7A SRSF3 SRSF2 LYRM4 SLC7A6OS UTP3 CENPW TAF1C PRC1 RBM8A PSMD4 RPS24 LONP1 GSPT1 TOE1 TUBB PRMT1 POLR1A PKM GTF3A RMP64 BRF2
RBM22 CAPZB GPN1 RABGGTB DDX10 ACTB SSRP1 TRAPPC3 UBR4 INTS5 RPL19 SMC4 VMA22 EIF1AD ISCU MARS2 TRAPPC1 SAE1 USP36 UTP20 INTS1 INCENP POLR2A RFT1 RPP40
TRRAP GEMIN5 THAP1 RPS16 TINF2 CDC7 DDX54 NSMCE1 GUK1 PRPF38A RPP30 PSMD1 MDN1 CRNKL1 DMAP1 ESS2 DCLRE1B CTCF ZNF830 PPP1R12A DDX47 TRAPPC4 SNRNP35 RPL17 ECT2
NCBP1 QARS1 IMP4 DCTN5 SNU13 KIF18A LTO1 NOB1 CLP1 MCM5 NCAPG2 RSL24D1 CHEK1 PPP4C SF3B1 CSTF1 PRPF6 NXT1 TIMELESS NUS1 RAE1 HARS1 AFG2B SLC39A7 TNPO3
CDT1 ACTR2 GTF2B NOP2 BMS1 VPS28 ANAPC2 NOL9 SART1 TAF6 PGD GINS3 IPO13 NIFK ATP6V0B PSMG3 SEC61A1 PELO DAD1 U2AF1 SAP30BP PSMC5 NOC4L YKT6 PSMC3
VHL RPS8 NVL SHQ1 CDC6 HSPE1 UBL5 NUP205 ZNHIT2 PSMD6 RTCB ACTL6A RPA2 KARS1 EIF3E RPS28 FBL ATF4 MTPAP MRPS21 RPL18A PRPF38B CCT2 EIF3G SNRPG
SUPT5H RPL14 CDIPT RFC2 PTPN23 RBM17 ELP6 EFTUD2 TAF5 DNM2 SF3A3 CEP43 MVK PAM16 PPP2R1A COPS5 FOXD4 TMED7 PPP1R10 TOP3A CHMP5 UBE2N WNK1 RPL27A RPS9
RRS1 CKAP5 MRTO4 U2AF2 BOP1 COPA NOP10 RSL1D1 ACTR6 RPS18 TUBG1 ACTR8 ARL2 PI4KA ELOB MCM4 RPL23A TPX2 ALG14 GTF2E1 USP7 ELP3 PSMD13 GGPS1 ISY1
MCM3AP FCF1 HYOU1 ALG11 CNOT3 NOP56 SNAPC2 EIF3I GMPPB TERF1 EIF4A1 EIF4A3 NAE1 HNRNPM MRPL10 NPLOC4 AHCY TOMM22 UMPS LPAR2 ENO1 GCN1 PFDN1 NCAPH2 TKT
PPCDC RPAP1 GET1 MED8 RPS3A POLA2 TSEN54 KRABD5 MRPL43 UROD POLR1E ELL MRPL39 WDR7 RPS2 DYNC1I2 BUB1B GNL2 CYC1 OIP5 DHX15 SOD2 METTL16 CDK9 NUP88
RBM39 CHORDC1 RPL38 PHB1 HARS2 WDR55 RPL5 RBM25 TRAPPC8 MCM6 YPEL5 GFM1 PPA1 CCND1 RPS23 GINS4 SMC2 CIAO2B VARS1 SRSF11 RBM14 SBNO1 THOC5 PCBP1 TBL3
ZMAT5 RPL35 NAA50 EXOSC8 VPS33A RBBP5 MARS1 EBNA1BP2 PPP2CA PLK4 RPP14 CENPN TOMM40 ERH GPS1 POLR1B CENPA EEF1A1 RPN1 ARCN1 PMF1 SRRM1 SF3B2 TUBGCP5 GRPEL1
NOP58 RPN2 NSF CYCS H2AZ1 RBBP4 WDR3 ILF3 PDCD11 PSMC2 ACO2 RIOK2 ALYREF CCT5 MRPS23 NSMCE3 NUF2 U2SURP LETM1 SNRNP40 ZNG1B RPS27A TPI1 XRN2 SENP6
XPO1 CREBBP NOP16 MED22 MRPL4 MRPS5 CDC37 SMARCE1 THOC3 DDX51 UBA3 TRAIP DENR PTPMT1 NMNAT1 SASS6 DCTN6 LSM7 CHCHD4 TBCD NOP9 TEN1 SAP18 EP400 NCAPD3
CENPK MFAP1 TBCC ARIH1 MPHOSPH10 H2BC4 RFC5 PSMG2 EXOSC4 SNF8 IMP3 NRBP1 ANAPC4 RRN3 PCF11 WDR1 PAXBP1 PTPA FEN1 PHB2 TERF2 NLE1 EIF5 SNW1 IK
DOLK YJU2B GET3 CCNA2 NOC3L PRMT5 HEMK2 POLR2G OR4F4 ARF6 CRKL SNRNP70 PPAN CTPS1 MRPL57 RPS12 SSU72 CDC40 RBBP8 CUL1 RPL37A POLR1H SYS1 SNIP1 PFDN6
DDX42 INTS6 GEMIN6 ZNF492 DDX11 GTPBP4 GTF2A2 SMN2 SRP72 GNB1L CUL2 BCS1L PPP1R11 SKIC8 MMS19 NMT1 SNRPD3 POLR3F NUDC PLA2G10 UBE2D3 HSPD1 LSM4 CTDP1 COQ4
RPS17 EMC3 SRFBP1 GMPS EPRS1 VPS13D ACIN1 HSPA5 KAT8 COPS8 TARDBP RPS7 SMC3 MTOR PMPCA SIN3A SLU7 AAMP NDOR1 NDUFAB1 PFN1 PGAM1 CNOT1 SLC7A5 KIF23
ATP5F1B SNAPC3 TUBB8 RCC1L H2AC20 RAD17 RGPD6 TMA16 TPR PPP1R2 CENATAC DNAJC13 PRELID3B CSTF3 MRPL49 EIF2B4 NAT10 SNRNP27 NCKAP1 EXOSC10 RBM48 DHODH ST20-MTHFS CCDC86 KIN
CSNK2B UQCC2 NDUFS5 RPL36 MED6 BANF1 SRSF1 RPF1 CHD4 WARS1 NUP62 FNTB ANAPC5 MAD2L2 NUP107 MRPS16 LSG1 ABCE1 CMPK1 CMTR1 SYF2 UFM1 MRGBP FBXO5 TGS1
DDX23 AURKA GMDS POLD2 ELAC2 DYNC1H1 DDX21 UTP11 VPS41 NHP2 ORC1 SLC25A3 RABIF TTC27 RTTN PIK3CA PMM2 GTF2F2 C19orf53 TCOF1 CCNK ELP1 LSM6 KTI12 UFD1
VPS4B ESF1 SDHD SPDL1 TTC4 HSPA9 EARS2 SART3 BYSL EEF1G CFDP1 BORA SDHB DNAAF10 FMC1-LUC7L2 CENPP ATP5F1D RBM28 FARSA NCAPD2 CSE1L RANGAP1 NUTF2 GAPDH HSCB
CFAP20 H3C15 MED17 ZNHIT6 CHMP1A CDK11A RPS15 ZNF236 COPZ1 MRPL16 TICRR PWP1 HAUS6 NDUFS1 EIF2B2 POLD1 FXN KRAS SNUPN BRF1 MRPL15 UBR5 RAB35 RPAP2 AFG2A
MAU2 MYBL2 HNRNPC PABPC1 UPF2 RCL1 INTS7 RPL6 SON MRPL12 EXOSC5 INTS4 RAD51 NDUFB6 SEM1 CEP192 PRPF40A RPL31 ANKRD49 ATP6V1E1 CTR9 CPSF6 AQP7 VPS4A SPATA31A6
POP1 EXOSC2 RPSA PLRG1 PPIL4 WDR73 KIF18B DPM1 VIRMA THG1L NOTCH2NLA CIAPIN1 UBAP1 EIF2B1 URI1 COX17 NPAT PAK1IP1 MVD CEP131 CDCA5 EIF3H TRIT1 AHCTF1 RPL13
LRPPRC NUP214 PGS1 SEH1L YEATS2 TRAPPC5 RPS5 MED7 POLR2H POLR3E CPSF2 PARS2 H2BC14 PSMG1 ATP6V0E1 BCAS2 NSA2 XRCC2 ZC3H18 MCMBP SKP2 ARPC3 SGO1 NOL6 EMC7
THOC1 GOLGA8K PKMYT1 RPLP1 COX5B MRPL18 MDM2 NDUFB2 SRP54 NRF1 EIF2B5 SMNDC1 ZNHIT3 BUB1 EMC1 TMEM258 H2BC13 MSTO1 UPF1 EIF3D CCNH ARHGEF7 NDUFA8 CPSF3 BUD13
EIF5A EIF3M KNTC1 CTNNBL1 UXS1 EXOC3 COPS4 UQCRH MIS12 TTF2 NUBP1 UQCC3 HUS1 ZCRB1 TSC2 MED10 MCM3 ZC3H8 POLR2F CCDC174 NBPF3 GTF2H4 CYB5R4 ACTG1 PSMC6
ADAT3 ARID1A EXOSC3 PIGV RRP15 CDK12 COPS3 ANAPC15 NDUFB7 CIT EIF2AK4 ZBTB35 CTNNB1 ATP5F1E PSMB7 KCTD10 TAF8 MAT2A ANKRD20A2P YEATS4 SNAPC4 VMA12 IPO11 SNRPC CHAF1A
USPL1 VPS18 TIMM44 KANSL2 HAPSTR1 KRTAP4-2 DCTN3 TICAM2 BCAR1 ADAT2 INTS12 RPAP3 POGZ SCFD1 HJURP SRCAP CCT6A BANP RBBP6 KRI1 SUGP1 ROMO1 CACTIN KLF5 GMNN
AGAP6 PTK2 STX5 PABPN1 MRPS22 DDX39B RBM19 SUPT16H MRPS11 ARPC4 PPARGC1B DHX9 LTV1 TPT1 IFITM3 CINP PPP6C MIS18BP1 RAB6A DARS1 H3C13 POLR2K SARNP DDX18 EIF4B
SFSWAP DR1 IMPDH2 SNAP23 TUBGCP4 TSG101 GGTLC2 DPF2 HAUS4 PPIL2 TUBGCP6 AQR CCAR1 DDX24 INTS15 WDHD1 STN1 DIS3 MAGOH MRPS24 MRPL53 TRAPPC11 SETD1A TACC3 CLSPN
ILF2 KDM8 XPO5 DNAJC8 UQCRB NOP14 TUBGCP3 STIL EWSR1 LARS1 TIMM29 HLA-C WDR46 SACM1L C8orf33 NXF1 CEBPZ TSLIG3B NFYC ACD NDUFC2 CCDC59 PARD6B ANLN PES1
OSTC ANAPC13 MRPL38 CENPH PTCD1 FAM86B1 NPIPA1 RPF2 PPP1R7 SNRPB2 NDUFB4 WDR70 UBE2L3 JAZF1 ATP5ME PMVK LINC03124 EFR3A BRCA1 BRAT1 INS DDOST C1D HMGCS1 MCL1
DDX5 XRCC5 SMG5 NUP155 POT1 GRWD1 IARS2 NAA15 HNRNPU EXOSC7 RARS2 MED4 ILK EIF6 ACTR10 PYROXD1 ARF1 RPTOR ABCF1 SRP19 MRPS14 RBX1 TBCA COX5A PPIE
TTI1 UBA2 GAK MYBBP1A IPO7 ZNF317 AP2S1 NOP53 HYPK EFL1 DNAJA3 MOCS3 TSPYL5 SEC61G MRPL32 DDX59 PREB SDAD1 KDSR MRPL55 TMED2 PPIL1 TLN1 RTF2 TARS2
DHX16 METTL14 SRP68 HNF1B MED9 RMI1 NDUFA2 NFYB CHMP3 PRKRIP1 KLC2 COASY MRPS34 TSEN2 PFDN5 NDUFS8 FAM25G KIF14 UBA52 RPL34 UTP23 FDXR ELP2 MST1 RPIA
INTS10 RPL7L1 TEDC1 PPRC1 PSMD11 UBE2I PPP1CB ZBTB17 CCNB1 KMT2D ATP5MF NDC1 ZNF676 MED26 UQCRC2 DDA1 GRB2 COG3 PSMB1 SYMPK MNAT1 RIOK1 ZNF207 GEMIN7 ATR
TTC1 NOL7 LSM3 RBAK-RBAKDN MRPL45 GBF1 UQCRFS1 HGS QRSL1 GFER OR4F21 SRPRA SLC3A2 GTF3C6 SARS2 DNAJC11 SAMD4B FAF2 SMARCA4 DDX19A PTTG1 ATP5F1A POTEG COX15 XRCC3
RBMXL1 GNL3 NRDE2 HAUS8 LARP1 YAE1 MRPS6 MZT1 DPH3 ACTR5 TUBA1C SPCS3 NOPCHAP1 PCID2 KATNB1 RNF8 SPTSSA WDR4 CENPT POLE4 MSL1 LSM11 UTP18 SRRT CCT8
RRP7A TELO2 SDHAF2 OR1E2 SMG6 WASF2 KCMF1 NDUFA6 BRD8 TTI2 NDUFA11 NELFA MYH9 UBA5 MRPL34 PRPF3 PPIA FNTA NDUFB10 PIGS THOC6 CXXC1 H2AC4 OTOP1 MRPL27
SMC5 TUBE1 PET117 KAT5 FIP1L1 COA7 TXNL4B ZNF284 RPL36AL FARS2 PDCD6IP INTS2 MRPS25 IPO5 MRPL14 COG1 BARD1 AKIRIN2 SLC25A26 NOL12 BCLAF1 CACNB3 UQCRC1 TUBD1 RAC1
GTF2H2C PAF1 TAF2 MRPL23 LENG8 MRPL41 PTPN11 ISCA2 MRPS30 EIF3F POU5F1B C9orf78 AP2M1 ZNHIT1 RRP1 NCAPH TPK1 DDX6 PYM1 NAA20 HAMP ALG1L1P PFDN4 ZNF574 MED18
RNF20 ING3 H2BC6 DDX20 MZF1 SMARCC1 PIGW NUBP2 TOMM20 MEPCE TMEM127 MRPL28 PNPT1 HSF1 NFRKB DCTN2 GEMIN4 EPOP GTF2H1 URM1 NELFE TAF1B SEC16A UGP2 TEDC2
PRKCI SPDYE2 UBE2Z MRPS35 USP8 NDUFA10 AARS2 GARS1 ISG20L2 IPO9 AK6 ZW10 PSMD2 ZFC3H1 SDHC CWF19L2 WBP1L WDR25 RHPN1 KRTAP5-7 MRPS9 SPRTN POLR3D FBXW11 ADRM1
CYS1 SUGT1 NOL8 MRPS18B RPL17-C18orf32 NUDCD3 DPM2 TTK TOPBP1 NAMPT SPICE1 MRPS31 NUP98 COX7C HSPA14 FUT1 SDHA BRK1 TEX10 TFIP11 GABPA DDX27 EXOC4 SYT5 XRN1
TNNT2 TSC1 IFITM2 NAF1 INTS14 PCYT1A HSPE1-MOB4 MGAT1 CAP1 CRIPTO CSNK1A1 CDC73 FTSJ3 FERMT1 NOM1 GTF3C5 RBM4 SPDYE1 NUP43 SET HECTD1 KRTAP10-1 RUMY2 SGF29 CPD
ERCC3 PCNT GJA3 TTC14 DPY19L2 ZNF253 MTCH2 MLST8 MCRS1 UBE2H LSM5 IPPK COG2 ZNF217 PDCD6 RFK WDR86 MRE11 ATP6V1C1 UQCC1 DYRK1A NOC2L H2BC3 MARK2 SLC35C1
CR1L GSTT2B MRPL2 MRPS18A KDM2A POLG2 MOG GLE1 LIMS1 SRPRB CHMP7 ERCC2 DNAAF5 KIFC2 MED21 SZT2 DSN1 AFG3L2 ARFRP1 SSBP3 KANSL1 FDPS WDR83 UQCR10 METTL1
FRG2 RAB10 BRD4 ARPC2 H2AC13 NUP160 TAF1D CTU2 ORC3 MARCHF5 DOCK5 VPS51 DICER1 GTF3C4 TAF10 ALG1 PDCD5 ATP5PO NAPA MAEA GFPT1 LCE1C GTF2E2 NSMCE4A GALP
MRPS12 RNASEH2C OR7A17 MRPS26 STRIP1 WHAMM NAA25 XRCC1 PTAR1 ABT1 ZNF559 NOS1AP ATP6V1H ITGB5 H2BC15 RAD51C PXN NDUFS2 NOL11 SKA3 SMC6 STX18 PDCD7 SF3B6 CWC25
RTRAF LARS2 TOP1 MRPL3 DDX39A ZNF254 SERBP1 DSCR4 POP7 HAUS3 TP53RK GATC GPAA1 ITGAV UNC45A IQGAP3 RFC4 PSME1 EMC4 SKP1 WDR33 VARS2 SAMM50 TWNK MRPS27
ICE1 TGFBR1 CENPE CTC1 YBX1 TRMT5 GOLGA6L10 ICE2 RAB18 UPF3A SLC39A10 SPRR2G DDX1 SUPT4H1 PHAX NDUFB5 LIN52 PTBP1 CAD TMT1A RPL15 H3C1 FAM32A TCERG1 CYP2A13
NDUFB8 EMC6 BECN1 RNF40 LRRC37A3 RNASEH2A PHF23 ZNF696 PRRC2A TBC1D3B NUCB1 MFN2 ATP5F1C EEF2KMT SRSF6 DNTTIP2 OLFML3 RPP38 UFL1 DPH5 TIMM22 MRPL17 RCOR1 NR2C2AP OR2M3
MTG2 CEACAM6 E4F1 AMBRA1 PPY EXOC1 METAP1 BRCA2 COX6C MED1 HMGCR VEZT EIF4G1 HSP90B1 CEP97 DPH1 ATL2 ZNG1E TADA3 CFL1 MBTPS1 RGS3 PPP2R3C GLMN COPS7A
ZNF816-ZNF321P BTF3 DLG1 AATF CNOT2 PSTPIP1 FNBP4 MRPL40 PIGM STUB1 H2AC18 KIF20A WAC TMED8 COA6 COPS2 CFLAR SURF6 PDCL NBPF15 ARGLU1 CCT7 SAP130 COQ2 MYADM
GOLGA6A KRT8 COG4 RRP9 STK11 ZNF468 THAP11 HMGN2 NUP54 DRAP1 H2AC14 METTL3 DDX46 CD2BP2 IDH3A ZNF593 NUCLEOLIN INTS8 ZFP69B CDX2 AASDHPPT NUP50 CLDND1 CNN2 GTF2I
CTBP2 TEPSIN SLC35B1 NOLC1 IYD EXOC5 ZWINT USF2 SLC25A10 EIF3L CHAMP1 TMED10 H2AX MIB1 VMP1 GAR1 CLASRP KRTAP21-1 AAAS DOCK6 GOSR2 NDUFS7 ELOA3BP AGAP5 TIPIN
CIRSR UQCRQ SPCS2 MAD2L1 H2BC21 MED28 REV3L ANAPC1 UBC ZNF335 COA5 PPM1E DFFB PSMD12 SP2 DHX36 OR1J1 EXOSC1 LCN10 ELF3 PNKP KNL1 LIN9 LIAS RTEL1
ZC3H3 NUMA1 MYO1H USP37 PDPK1 SEPHS1 WDR48 FOXM1 LTB4R2 SCRT1 YAP1 NUDT4 OR5K2 GTF2H3 PRAMEF17 TFB2M DDN MRPL54 GTF3C2 MSRB1 EXOC2 C1orf74 OST4 PRDM10 RRAGA
RPRD1B ZCCHC9 ZFTRAF1 PDAP1 CHMP4B NDUFS3 SEC63 CCDC9 WRAP53 CPOX USP19 PIGH SRP9 ZNG1C API5 ZNF24 ATP5MG NIPBL NAPG EXOC8 TIMM13 TPP2 COX19 NPRL2 ATRIP
SMUG1 ZBTB12 RTF1 BOLA2 CADM4 POLE3 SREK1 STON1-GTF2A1L H2AC12 SSH2 URB2 SOX15 TFDP1 HCRTR1 FUBP1 BCL9 MT2A CFD CPNE7 DNAJA1 ELOC TFRC PALM2AKAP2 TMX2 RHOA
COPE CHCHD1 CABP4 RNF4 MEAF6 GTF3C1 MRPL37 INTS13 GNPNAT1 PLEKHG3 H2BC18 GOLGA6L6 RARS1 WBP4 PLEC SETD2 EDC4 RPS27 UBQLN4 LIN54 OR2T5 SUDS3 NDUFAF8 UBE2J2 GPR61
MRPS2 PNO1 STRN TIPRL ASH1L ARGFX TOMM70 DYNC1LI2 KPNA6 PSME3 ARF4 RB1CC1 PARN PRKCZ ASH2L ZNF692 GRAMD1A OR11H1 PRAMEF6 OVOL2 PSMC1 RPL28 PPAN-P2RY11 OGDH PUM1
HMGB1 ANGPT2 NSD1 LSM10 MRPL19 TRIM49C TFAM TMEM240 TENT4B METAP2 ANKRD17 RAD52 INO80B MED27 GSDMA STAT5A CDK8 USH1G DCTN1 DIDO1 MED20 USP39 PRODH TPRKB SRRM2
RND1 RHOQ POLR3C CAMLG VPS37B MRPS10 DCTN4 SLC27A5 PDSS1 BDP1 RAB7A NPB GOLGA6L1 RBM42 MED19 NELFCD STT3B ZNF687 PIGX ITGB7 MAFA PTCD3 CCDC137 USE1 NTF4
DCPS TRIP6 DNLZ IGSF3 MOGS CSPG4 JMJD6 CNIH4 VPS45 LCMT1 TMEM82 RPS21 RIC8A LTBP3 ANAPC10 PNN TBC1D3F KRTAP5-9 LSP1 ODAD1 PTMA HES7 UBE3D
